CRCGN016_MCF10A.WT.HP_24H:I04
Homo sapiens, Harmonizome dataset Carcinogenome Chemical Perturbation Carcinogenicity Signatures

c.i. acid orange 10 101.47 um perturbation at 24 h in MCF10A.WT.HP (Carcinogenome)

Set type: small molecule perturbation
Association: gene-small molecule perturbation associations by differential expression of gene following small molecule perturbation
Measurement: gene expression by L1000 assay

Increased expression (19):
- AGR2 (anterior gradient 2, protein disulphide isomerase family member)
- SNAP25 (synaptosome associated protein 25)
- WFS1 (wolframin ER transmembrane glycoprotein)
- WIF1 (Wnt inhibitory factor 1)
- TBX2 (T-box transcription factor 2)
- MAST2 (microtubule associated serine/threonine kinase 2)
- PSMD10 (proteasome 26S subunit, non-ATPase 10)
- NEFL (neurofilament light chain)
- COPS7A (COP9 signalosome subunit 7A)
- NEFM (neurofilament medium chain)
- GNA15 (G protein subunit alpha 15)
- CXCL13 (C-X-C motif chemokine ligand 13)
- MMP1 (matrix metallopeptidase 1)
- SYT1 (synaptotagmin 1)
- SV2B (synaptic vesicle glycoprotein 2B)
- DDX10 (DEAD-box helicase 10)
- SATB1 (SATB homeobox 1)
- STMN2 (stathmin 2)
- CEP15 (centrosomal protein 15)

Decreased expression (15):
- UFM1 (ubiquitin fold modifier 1)
- CLTB (clathrin light chain B)
- PPP2R5E (protein phosphatase 2 regulatory subunit B'epsilon)
- KRT14 (keratin 14)
- S100A8 (S100 calcium binding protein A8)
- MAP4K4 (mitogen-activated protein kinase kinase kinase kinase 4)
- HTRA1 (HtrA serine peptidase 1)
- PPP1R13L (protein phosphatase 1 regulatory subunit 13 like)
- UBE2A (ubiquitin conjugating enzyme E2 A)
- DMWD (DM1 locus, WD repeat containing)
- RPS5 (ribosomal protein S5)
- GPA33 (glycoprotein A33)
- AMHR2 (anti-Mullerian hormone receptor type 2)
- RNF44 (ring finger protein 44)
- AQP6 (aquaporin 6)
